Organism: Homo sapiens
Source: Harmonizome dataset CMAP Signatures of Differentially Expressed Genes for Small Molecules
Set type: small molecule perturbation
Association: gene-small molecule associations by differential expression of gene following small molecule perturbation
Measurement: gene expression by microarray

Increased expression (98):
- ST3GAL2 (ST3 beta-galactoside alpha-2,3-sialyltransferase 2)
- RYR1 (ryanodine receptor 1)
- RAB3GAP2 (RAB3 GTPase activating non-catalytic protein subunit 2)
- NSD2 (nuclear receptor binding SET domain protein 2)
- DTNA (dystrobrevin alpha)
- KIF1C (kinesin family member 1C)
- FZR1 (fizzy and cell division cycle 20 related 1)
- CD79B (CD79b molecule)
- CHRNB1 (cholinergic receptor nicotinic beta 1 subunit)
- CCL23 (C-C motif chemokine ligand 23)
- ANXA2P3 (annexin A2 pseudogene 3)
- NF2 (NF2, moesin-ezrin-radixin like (MERLIN) tumor suppressor)
- NLRP3 (NLR family pyrin domain containing 3)
- PLA2G2A (phospholipase A2 group IIA)
- SELPLG (selectin P ligand)
- NOP16 (NOP16 nucleolar protein)
- CLSTN2 (calsyntenin 2)
- CDKN1A (cyclin dependent kinase inhibitor 1A)
- TNK2 (tyrosine kinase non receptor 2)
- MYCN (MYCN proto-oncogene, bHLH transcription factor)
- CD58 (CD58 molecule)
- HDAC7 (histone deacetylase 7)
- ATG10 (autophagy related 10)
- NUDT11 (nudix hydrolase 11)
- MYL10 (myosin light chain 10)
- SLC25A44 (solute carrier family 25 member 44)
- TGM2 (transglutaminase 2)
- H2AC17 (H2A clustered histone 17)
- DGCR8 (DGCR8 microprocessor complex subunit)
- MBOAT2 (membrane bound glycerophospholipid O-acyltransferase 2)
- CD59 (CD59 molecule (CD59 blood group))
- POU6F2 (POU class 6 homeobox 2)
- ARID3B (AT-rich interaction domain 3B)
- SEMA4F (ssemaphorin 4F)
- PHC1 (polyhomeotic homolog 1)
- PLCH1 (phospholipase C eta 1)
- H2BC4 (H2B clustered histone 4)
- IL6ST (interleukin 6 cytokine family signal transducer)
- DPY19L1 (dpy-19 like C-mannosyltransferase 1)
- INPP5D (inositol polyphosphate-5-phosphatase D)
- PDLIM5 (PDZ and LIM domain 5)
- CACNA1I (calcium voltage-gated channel subunit alpha1 I)
- RTL8A (retrotransposon Gag like 8A)
- LOXL3 (lysyl oxidase like 3)
- MACF1 (microtubule actin crosslinking factor 1)
- PINK1 (PTEN induced kinase 1)
- IKZF1 (IKAROS family zinc finger 1)
- PPP1R15A (protein phosphatase 1 regulatory subunit 15A)
- SMYD2 (SET and MYND domain containing 2)
- ALDH3B1 (aldehyde dehydrogenase 3 family member B1)
- RIF1 (replication timing regulatory factor 1)
- LRRC75B (leucine rich repeat containing 75B)
- TCF3 (transcription factor 3)
- KIF13B (kinesin family member 13B)
- TFEB (transcription factor EB)
- NEK1 (NIMA related kinase 1)
- PDLIM2 (PDZ and LIM domain 2)
- ABCD4 (ATP binding cassette subfamily D member 4)
- ZFTRAF1 (zinc finger TRAF-type and ring finger containing 1)
- UBXN1 (UBX domain protein 1)
- RGS12 (regulator of G protein signaling 12)
- LPP (LIM domain containing preferred translocation partner in lipoma)
- ENTPD7 (ectonucleoside triphosphate diphosphohydrolase 7)
- CTTN (cortactin)
- OTUB1 (OTU deubiquitinase, ubiquitin aldehyde binding 1)
- NFKBIB (NFKB inhibitor beta)
- CD300C (CD300c molecule)
- PPM1E (protein phosphatase, Mg2+/Mn2+ dependent 1E)
- ANKRD13C-DT (ANKRD13C divergent transcript)
- ING2 (inhibitor of growth family member 2)
- CEACAM3 (CEA cell adhesion molecule 3)
- PRKAR2A (protein kinase cAMP-dependent type II regulatory subunit alpha)
- RAB40A (RAB40A, member RAS oncogene family)
- AMACR (alpha-methylacyl-CoA racemase)
- ARL4C (ARF like GTPase 4C)
- LRCH4 (leucine rich repeats and calponin homology domain containing 4)
- PDE4A (phosphodiesterase 4A)
- KIF1A (kinesin family member 1A)
- CEP250 (centrosomal protein 250)
- KCNJ8 (potassium inwardly rectifying channel subfamily J member 8)
- UROD (uroporphyrinogen decarboxylase)
- MVK (mevalonate kinase)
- PTGIR (prostaglandin I2 receptor)
- MDM2 (MDM2 proto-oncogene)
- LPAR2 (lysophosphatidic acid receptor 2)
- LEF1 (lymphoid enhancer binding factor 1)
- SOS2 (SOS Ras/Rho guanine nucleotide exchange factor 2)
- GID4 (GID complex subunit 4 homolog)
- SNTB2 (syntrophin beta 2)
- AFF3 (ALF transcription elongation factor 3)
- MMP16 (matrix metallopeptidase 16)
- TMBIM1 (transmembrane BAX inhibitor motif containing 1)
- GPR107 (G protein-coupled receptor 107)
- RGS3 (regulator of G protein signaling 3)
- CYP2D6 (cytochrome P450 family 2 subfamily D member 6 (gene/pseudogene))
- CFLAR (CASP8 and FADD like apoptosis regulator)
- KCNJ5 (potassium inwardly rectifying channel subfamily J member 5)
- HOMER3 (homer scaffold protein 3)

Decreased expression (99):
ADA2, ADAMTS1, ALS2CL, ANKRD2, ART1, ATP6V1H, BAK1, BAMBI, BBC3, BCORL1, BSPRY, C1orf105, C1orf56, CASZ1, CCDC71, CD34, CDH10, CNPY4, CRADD, DDN, DHRS3, DYRK3, DYSF, ECI2, ERCC4,
ETV4, F3, FCER2, FGGY, FOS, GRAMD1B, GRIP2, GTF2IRD1, HOPX, HYAL2, ICAM4, IFT81, INO80D, ITGB7, KCNA3, KIAA0753, KLF1, KMT5A, LAX1, LSM14B, MAP4K3, MBIP, MGAT4A, MILR1, MINAR1,
MLPH, MRPL46, MTG1, NECTIN2, NKX3-2, NXF2, PIAS3, PIGL, PIK3C2B, PIK3R5, PLCB3, POM121, POR, PRKG2, PYCR3, RAB3A, RAC3, RIPK1, RNASE3, RNF121, RPAP1, RPL23AP32, SCML1, SLC66A1, SPACA9,
SPATA2L, SSTR5, STEEP1, STUM, STXBP5L, TBC1D2, TBXAS1, TCTN2, TGM5, TM7SF2, TMEM156, TMEM187, TMEM242, TMEM267, TRPV1, UCN, UNC119, VCPIP1, WDR91, WFDC2, ZNF232, ZNF254, ZNF276, ZNF493

Set: disopyramide-2408
